Silenced gene: UAP1
Species: Homo sapiens
Database: CM4AI KOLF21J CRISPRi Gene Perturbation Atlas, Harmonizome

Up-regulated genes (285):
LMO2, NAT14, MITF, PADI4, PVRIG, B3GNT9, NPIPB15, SEH1L, LOC124903317, UBE2J2, IL27, WAS, FLACC1, INPP5K, LRRTM2, H4C15, PLB1, GATA6, COPZ2, H2AZ2, OR52P1, MROH5, LENG1, DBH, CHRFAM7A,
FPR1, LMOD2, PLGLB1, RPL4, CYP1A2, NOTCH2NLR, MLX, TFPI, FOXG1, HAPSTR1, POMC, CDH17, LGALS14, IL4, ATPAF2, OR2A14, MLN, SGO2, SELENOS, WDR64, SYNGR4, ATP10B, NPPA, GARIN1A, WDR81,
GGTA1, CIMAP3, SERPINB12, S100A1, MS4A4E, SYCP2, ENKUR, OAZ3, TTLL2, TAL1, YIPF7, NPM2, GMNC, PNMA5, MEIS1, IL18R1, HIC2, IAPP, RTL9, SIVA1, KCNAB3, AQP9, RBM46, TEX29, RBP4,
ZCCHC18, LRRC26, RAG2, GDF7, SIX3, SPAG16, GDF6, GLIPR1L2, ZNF99, CPO, HTR3E, PROC, SLC31A2, FEZ2, DDX53, SLC22A10, FAM90A1, AQP6, SPAG6, AKAP3, ACKR5, FKBP1B, FAM167B, CARD6, CD101,
PIK3C2A, MAGEL2, LY6H, SALL4, RNF212B, TBCE, INHBC, PLA2G4D, GSTM2, SKP1, S1PR1, SLC27A1, DNAH12, NPIPA7, RELN, ELAPOR2, SIAH3, RDH10, TMEM213, AZU1, RAD51, TTLL10, NSG2, OR4D1, PPP1R3B,
PABPC1L2B, MIXL1, STK11, FOXS1, WDR43, ADGRA1, ZNF219, SMIM47, CTF1, CLCN1, SLC25A45, MTMR11, LMOD3, GATA4, ASB9, SOD1, PRUNE1, MT1A, MST1, ADPRHL1, IGFL4, AOC2, MEIG1, PCDHAC1, ARHGAP40,
PTPRC, PTGR1, OAF, CEACAM20, GPRASP1, CHRAC1, TMCO2, EBF3, NXPH3, RBM24, FNDC8, MSANTD5, SLC5A2, PEAK3, FMNL1, NLRP7, CPLANE2, CLMB, ZNF648, ITK, KLRF1, CALML6, NEO1, PODNL1, NRN1,
KCNS1, ABCD2, IDO2, LDLRAD2, DDR1, PYCR2, PDLIM7, WFDC6, TMEM165, PFKFB1, NKD2, IL11, KLHL34, IRX1, MYG1, CKM, H2BC3, PRTN3, WNT4, CDH10, KCNT1, KCNE2, CDHR4, DEUP1, OVCH2,
HES4, TDRD6, USP49, FPR3, SOST, H3C14, SMIM5, DDC, PATE2, USP9X, GAD2, FGB, CCHCR1, TERB1, TTBK1, ERVV-1, MAGIX, CXCR6, SHE, BHLHA15, LHX6, ASB4, POPDC2, SREK1, IL9R,
CALY, TANGO2, OR7C1, CAPS, LAIR1, NAPRT, GNG5B, MMP3, MC1R, CD302, ILF2, AKAP14, COPS6, C1orf50, POLR2J2, OR2B6, DNAJC22, TNNI1, ART1, PNLDC1, GOLGA6B, TMPRSS3, WDR38, DYNAP, FLNC,
STOML3, PRIM2, UNC13C, HMGB4, ERICH6, TCTN2, LST1, SMIM43, C3orf70, LY6G6D, RASD1, PHF24, GUCY2F, SLC12A3, D2HGDH, PCDHGB1, ZNF112, MISP3, NTRK1, ASTL, HDDC2, FGF9, EREG, POU4F1, GPR21,
MAPK11, NISCH, CFAP90, DOC2A, KCNE1, AGK, RSPH6A, UGT1A8, NPNT, POU2AF1
